Set: tranexamic acid-2085
Species: Homo sapiens
Database: Harmonizome dataset CMAP Signatures of Differentially Expressed Genes for Small Molecules
Set type: small molecule perturbation
Association: gene-small molecule associations by differential expression of gene following small molecule perturbation
Measurement: gene expression by microarray

Increased expression (98):
- ABCC3 (ATP binding cassette subfamily C member 3)
- ABHD17B (abhydrolase domain containing 17B, depalmitoylase)
- ABHD2 (abhydrolase domain containing 2, acylglycerol lipase)
- ALPK1 (alpha kinase 1)
- ARHGAP6 (Rho GTPase activating protein 6)
- ASAP1-IT1 (ASAP1 intronic transcript 1)
- ATF6 (activating transcription factor 6)
- BCAS3 (BCAS3 microtubule associated cell migration factor)
- BICD1 (BICD cargo adaptor 1)
- BTN3A1 (butyrophilin subfamily 3 member A1)
- CASP2 (caspase 2)
- CCDC88A (coiled-coil and HOOK domain protein 88A)
- CCPG1 (cell cycle progression 1)
- CELSR2 (cadherin EGF LAG seven-pass G-type receptor 2)
- CEP152 (centrosomal protein 152)
- DELE1 (DAP3 binding cell death enhancer 1)
- DND1 (DND microRNA-mediated repression inhibitor 1)
- DSC2 (desmocollin 2)
- DST (dystonin)
- DTX2 (deltex E3 ubiquitin ligase 2)
- EFNA3 (ephrin A3)
- EHBP1 (EH domain binding protein 1)
- EMSY (EMSY transcriptional repressor, BRCA2 interacting)
- EPB41L4B (erythrocyte membrane protein band 4.1 like 4B)
- ETV5 (ETS variant transcription factor 5)
- FBXO38 (F-box protein 38)
- FCF1 (FCF1 rRNA-processing protein)
- FZD1 (frizzled class receptor 1)
- GIT2 (GIT ArfGAP 2)
- GLCE (glucuronic acid epimerase)
- GPR137 (G protein-coupled receptor 137)
- GPSM3 (G protein signaling modulator 3)
- GRAMD4 (GRAM domain containing 4)
- GREM1 (gremlin 1, DAN family BMP antagonist)
- H3C2 (H3 clustered histone 2)
- HCFC1R1 (host cell factor C1 regulator 1)
- IL27RA (interleukin 27 receptor subunit alpha)
- JHY (junctional cadherin complex regulator)
- JMJD6 (jumonji domain containing 6, arginine demethylase and lysine hydroxylase)
- KLHL28 (kelch like family member 28)
- LMAN1 (lectin, mannose binding 1)
- LRP1 (LDL receptor related protein 1)
- LRRC40 (leucine rich repeat containing 40)
- LRRK1 (leucine rich repeat kinase 1)
- MAP3K9 (mitogen-activated protein kinase kinase kinase 9)
- MAPT (microtubule associated protein tau)
- MAX (MYC associated transcriptional regulator X)
- MFN2 (mitofusin 2)
- MLLT10 (MLLT10 histone lysine methyltransferase DOT1L cofactor)
- MLX (MAX dimerization protein MLX)
- MYL12A (myosin light chain 12A)
- MYRF (myelin regulatory factor)
- NAB2 (NGFI-A binding protein 2)
- NCKIPSD (NCK interacting protein with SH3 domain)
- NCOA2 (nuclear receptor coactivator 2)
- NEDD9 (neural precursor cell expressed, developmentally down-regulated 9)
- NMT2 (N-myristoyltransferase 2)
- NPFFR1 (neuropeptide FF receptor 1)
- NSD2 (nuclear receptor binding SET domain protein 2)
- OSR2 (odd-skipped related transciption factor 2)
- OTULINL (OTU deubiquitinase with linear linkage specificity like)
- PCOTH (prostate and testis expressed opposite C1QTNF9B and MIPEP)
- PEG3 (paternally expressed 3)
- PLCH1 (phospholipase C eta 1)
- PQBP1 (polyglutamine binding protein 1)
- PRKCI (protein kinase C iota)
- PSD3 (pleckstrin and Sec7 domain containing 3)
- PSMB9 (proteasome 20S subunit beta 9)
- PTPRA (protein tyrosine phosphatase receptor type A)
- RAD52 (RAD52 DNA repair protein)
- RBM12B-AS1 (RBM12B antisense RNA 1)
- RDX (radixin)
- RGL1 (ral guanine nucleotide dissociation stimulator like 1)
- RGS12 (regulator of G protein signaling 12)
- RPP25 (ribonuclease P/MRP subunit p25)
- SCAMP1 (secretory carrier membrane protein 1)
- SERGEF (secretion regulating guanine nucleotide exchange factor)
- SERHL2 (serine hydrolase like 2)
- SHANK2 (SH3 and multiple ankyrin repeat domains 2)
- SKI (SKI proto-oncogene)
- SNCA (synuclein alpha)
- SPRED2 (sprouty related EVH1 domain containing 2)
- SS18 (SS18 subunit of BAF chromatin remodeling complex)
- STK24 (serine/threonine kinase 24)
- STK4 (serine/threonine kinase 4)
- TAF13 (TATA-box binding protein associated factor 13)
- TBC1D4 (TBC1 domain family member 4)
- THBD (thrombomodulin)
- TMEM40 (transmembrane protein 40)
- TMEM53 (transmembrane protein 53)
- TRPC5 (transient receptor potential cation channel subfamily C member 5)
- TTC38 (tetratricopeptide repeat domain 38)
- WDR1 (WD repeat domain 1)
- WNK1 (WNK lysine deficient protein kinase 1)
- ZNF286A (zinc finger protein 286A)
- ZNF41 (zinc finger protein 41)
- ZNF500 (zinc finger protein 500)
- ZNF675 (zinc finger protein 675)

Decreased expression (100):
ABCA7 ACTR8 ACYP2 ADCY6 AFAP1 AKR1B10 ATP10D BRAF CALCOCO1 CCDC85C CLDN1 CLDN15 CMKLR2 CNNM4 CPSF7 CST4 CYP26B1 DCLRE1B DCUN1D2 DDX54 DENND2D DNM3 DPM2 DYNC1I1 DYNC2H1
EDN1 EIF5A2 ERF ETAA1 F3 FBXO2 FBXW12 FGD1 FKBP1B FLCN GALE GDAP1 GRPR GSTZ1 H1-0 HDAC7 HIRA HOXC10 HYAL3 HYI KDM5C KIAA1549L LHFPL6 LRRC37A2 MAGEH1
MED15 MED9 MYL5 NALF1 NGF NPM3 NSD1 NUBP2 NUP62CL OLFML2A OSGEPL1 PAQR3 PARD6A PDGFRL PITPNM1 PKD1L1-AS1 PLCG2 POLR3D RARS1 RASA2 RASSF1 RCBTB2 RRP9 RUSC2 SCMH1
SCML2 SDC3 SLC1A3 SLC39A7 SLC43A1 SLC67A1 SPEG SPSB1 STIM1 SUPT5H SYT17 SYTL2 TBX19 TIMM50 TNRC6B TRDMT1 TRPC4AP ZC3H12A ZNF212 ZNF250 ZNF273 ZNF276 ZNF574 ZNF668 ZNF701
